# LY-2584702 (tosylate salt)_COLO 205

Organism: Homo sapiens
Source: Harmonizome dataset Tahoe Therapeutics Tahoe 100M Perturbation Atlas
Set type: drug perturbation
Association: gene-drug perturbation associations by differential expression of gene following drug perturbation
Measurement: gene expression by RNA-seq

LY-2584702 (tosylate salt) perturbation in COLO 205 cell line (Tahoe Therapeutics)

Increased expression (100):
- EXT1 (exostosin glycosyltransferase 1)
- EPSTI1 (epithelial stromal interaction 1)
- RNF213 (ring finger protein 213)
- SP100 (SP100 nuclear body protein)
- LCN2 (lipocalin 2)
- SMAD3 (SMAD family member 3)
- INTS6 (integrator complex subunit 6)
- HCN1 (hyperpolarization activated cyclic nucleotide gated potassium channel 1)
- AKAP13 (A-kinase anchoring protein 13)
- LMO7 (LIM domain 7)
- NFAT5 (nuclear factor of activated T cells 5)
- GCLC (glutamate-cysteine ligase catalytic subunit)
- GMDS (GDP-mannose 4,6-dehydratase)
- STS (steroid sulfatase)
- SYNE2 (spectrin repeat containing nuclear envelope protein 2)
- ASPH (aspartate beta-hydroxylase)
- CYP3A5 (cytochrome P450 family 3 subfamily A member 5)
- VCL (vinculin)
- PARP14 (poly(ADP-ribose) polymerase family member 14)
- C6orf132 (chromosome 6 open reading frame 132)
- CTNNA1 (catenin alpha 1)
- PLSCR2 (phospholipid scramblase 2)
- RAD51B (RAD51 paralog B)
- ARHGAP26 (Rho GTPase activating protein 26)
- LPP (LIM domain containing preferred translocation partner in lipoma)
- FNDC3B (fibronectin type III domain containing 3B)
- STAT1 (signal transducer and activator of transcription 1)
- EIF2AK2 (eukaryotic translation initiation factor 2 alpha kinase 2)
- TRIO (trio Rho guanine nucleotide exchange factor)
- HSP90AA1 (heat shock protein 90 alpha family class A member 1)
- MX1 (MX dynamin like GTPase 1)
- LRCH1 (leucine rich repeats and calponin homology domain containing 1)
- DNAJC15 (DnaJ heat shock protein family (Hsp40) member C15)
- ANXA2 (annexin A2)
- ZSWIM6 (zinc finger SWIM-type containing 6)
- IFI6 (interferon alpha inducible protein 6)
- TSC22D1 (TSC22 domain family member 1)
- AREG (amphiregulin)
- TM4SF1 (transmembrane 4 L six family member 1)
- CATSPERB (catsper channel auxiliary subunit beta)
- MX2 (MX dynamin like GTPase 2)
- LYZ (lysozyme)
- IFNGR1 (interferon gamma receptor 1)
- XAF1 (XIAP associated factor 1)
- RIGI (RNA sensor RIG-I)
- DST (dystonin)
- CTNND1 (catenin delta 1)
- MYO10 (myosin X)
- TNFRSF21 (TNF receptor superfamily member 21)
- ANKRD10 (ankyrin repeat domain 10)
- RAB7A (RAB7A, member RAS oncogene family)
- GULP1 (GULP PTB domain containing engulfment adaptor 1)
- PKM (pyruvate kinase M1/2)
- ERBIN (erbb2 interacting protein)
- TSHZ2 (teashirt zinc finger homeobox 2)
- SIPA1L2 (signal induced proliferation associated 1 like 2)
- MAP3K5 (mitogen-activated protein kinase kinase kinase 5)
- EPB41L1 (erythrocyte membrane protein band 4.1 like 1)
- YAP1 (Yes1 associated transcriptional regulator)
- MCU (mitochondrial calcium uniporter)
- B2M (beta-2-microglobulin)
- PRKCA (protein kinase C alpha)
- SAMD12 (sterile alpha motif domain containing 12)
- PERP (p53 apoptosis effector related to PMP22)
- ITGA2 (integrin subunit alpha 2)
- SHB (SH2 domain containing adaptor protein B)
- EPCAM (epithelial cell adhesion molecule)
- DDX60L (DExD/H-box 60 like)
- PABPC1 (poly(A) binding protein cytoplasmic 1)
- FAT1 (FAT atypical cadherin 1)
- RPL7L1 (ribosomal protein L7 like 1)
- MSI2 (musashi RNA binding protein 2)
- RABGAP1L (RAB GTPase activating protein 1 like)
- TM4SF19 (transmembrane 4 L six family member 19)
- VMP1 (vacuole membrane protein 1)
- MAML2 (mastermind like transcriptional coactivator 2)
- CUX1 (cut like homeobox 1)
- DDX60 (DExD/H-box helicase 60)
- ANKRD17 (ankyrin repeat domain 17)
- TRERF1 (transcriptional regulating factor 1)
- DIAPH1 (diaphanous related formin 1)
- TJP1 (tight junction protein 1)
- BICRAL (BICRA like chromatin remodeling complex associated protein)
- PARD3 (par-3 family cell polarity regulator)
- PTK2 (protein tyrosine kinase 2)
- TMC5 (transmembrane channel like 5)
- ATXN1 (ataxin 1)
- MYO5B (myosin VB)
- PITPNC1 (phosphatidylinositol transfer protein cytoplasmic 1)
- IFIT3 (interferon induced protein with tetratricopeptide repeats 3)
- UBC (ubiquitin C)
- PMP22 (peripheral myelin protein 22)
- ZNFX1 (zinc finger NFX1-type containing 1)
- ZNF292 (zinc finger protein 292)
- PLOD2 (procollagen-lysine,2-oxoglutarate 5-dioxygenase 2)
- TBC1D22A (TBC1 domain family member 22A)
- CSNK1A1 (casein kinase 1 alpha 1)
- ACTG1 (actin gamma 1)
- PLA2G2A (phospholipase A2 group IIA)
- KTN1 (kinectin 1)

Decreased expression (100):
HSP90B1, HSPA5, MBNL2, TPT1, SCD, NDRG1, P4HB, FOS, IRF1, HLA-B, TMSB10, SQSTM1, P4HA1, GFPT1, HDLBP, EZR, NAMPT, RPS6, RAB1A, CALR, ARL6IP1, PDIA3, SREBF2, TOP2A, PCK1,
DIAPH3, RHOBTB3, EGR1, EIF1, ATP2C2, RPL37A, GOLGA4, TTC3, SEC31A, RPL32, RPL12, RPLP1, MORF4L2, LMAN1, AHI1, ZMYM2, AGR2, ARID4B, RPS19, CCNL1, GOLPH3L, S100A10, RPL36A, TMEM263, MKI67,
CALU, ITPKC, BHLHE40, TNFRSF10B, FDPS, UGDH, SEC24D, CENPF, RPS23, PJA2, NEDD9, GNAS, COPB2, VIM, RPL28, SSR1, GAPDH, SEC24A, KLHL24, RRBP1, ARL5B, RPS29, HMGB2, RPS15, KDM3A,
NUCB2, PRRC1, BRCA2, EIF2AK3, PTEN, PIK3C2A, RPLP2, ESYT2, LCORL, HMGCS1, RBCK1, PDIA4, SERP1, SEC22A, SRP54, ADM, H1-0, RNF149, SLC31A1, FUT8, NCOR1, HBP1, FOSB, FNBP1L, STARD4
